Organism: Homo sapiens
Source: Harmonizome dataset Tahoe Therapeutics Tahoe 100M Perturbation Atlas
Set type: drug perturbation
Association: gene-drug perturbation associations by differential expression of gene following drug perturbation
Measurement: gene expression by RNA-seq

Increased expression (100):
- AKAP12 (A-kinase anchoring protein 12)
- MYH9 (myosin heavy chain 9)
- SUPT5H (SPT5 homolog, DSIF elongation factor subunit)
- SEPTIN9 (septin 9)
- HNRNPA2B1 (heterogeneous nuclear ribonucleoprotein A2/B1)
- PLEC (plectin)
- SMAD3 (SMAD family member 3)
- PRELID2 (PRELI domain containing 2)
- ERRFI1 (ERBB receptor feedback inhibitor 1)
- SRRM2 (serine/arginine repetitive matrix 2)
- UACA (uveal autoantigen with coiled-coil domains and ankyrin repeats)
- AFAP1 (actin filament associated protein 1)
- RPL3 (ribosomal protein L3)
- ANGPTL4 (angiopoietin like 4)
- DST (dystonin)
- NFE2L1 (NFE2 like bZIP transcription factor 1)
- HNRNPU (heterogeneous nuclear ribonucleoprotein U)
- MAP3K10 (mitogen-activated protein kinase kinase kinase 10)
- KCNMA1 (potassium calcium-activated channel subfamily M alpha 1)
- GPRC5A (G protein-coupled receptor class C group 5 member A)
- CRIM1 (cysteine rich transmembrane BMP regulator 1)
- ANKRD11 (ankyrin repeat domain 11)
- MACF1 (microtubule actin crosslinking factor 1)
- ASAP2 (ArfGAP with SH3 domain, ankyrin repeat and PH domain 2)
- AHNAK (AHNAK nucleoprotein)
- ACTN4 (actinin alpha 4)
- AFDN (afadin, adherens junction formation factor)
- TAF15 (TATA-box binding protein associated factor 15)
- ANKRD36 (ankyrin repeat domain 36)
- RPS12 (ribosomal protein S12)
- NPM1 (nucleophosmin 1)
- IMMP2L (inner mitochondrial membrane peptidase subunit 2)
- CDK19 (cyclin dependent kinase 19)
- HNRNPH1 (heterogeneous nuclear ribonucleoprotein H1)
- SAMD4A (sterile alpha motif domain containing 4A)
- NUMA1 (nuclear mitotic apparatus protein 1)
- YEATS2 (YEATS domain containing 2)
- SPTBN1 (spectrin beta, non-erythrocytic 1)
- RPL4 (ribosomal protein L4)
- EHBP1L1 (EH domain binding protein 1 like 1)
- HOXB3 (homeobox B3)
- ANLN (anillin, actin binding protein)
- CACNG8 (calcium voltage-gated channel auxiliary subunit gamma 8)
- HSPA8 (heat shock protein family A (Hsp70) member 8)
- LMNA (lamin A/C)
- TNIP1 (TNFAIP3 interacting protein 1)
- FLNA (filamin A)
- SDK1 (sidekick cell adhesion molecule 1)
- AHNAK2 (AHNAK nucleoprotein 2)
- HNRNPL (heterogeneous nuclear ribonucleoprotein L)
- RERE (arginine-glutamic acid dipeptide repeats)
- CEP250 (centrosomal protein 250)
- SET (SET nuclear proto-oncogene)
- RPS2 (ribosomal protein S2)
- DOCK5 (dedicator of cytokinesis 5)
- H1-4 (H1.4 linker histone, cluster member)
- PITPNC1 (phosphatidylinositol transfer protein cytoplasmic 1)
- ZNF292 (zinc finger protein 292)
- COL18A1 (collagen type XVIII alpha 1 chain)
- HOXB6 (homeobox B6)
- ATXN1 (ataxin 1)
- GIGYF2 (GRB10 interacting GYF protein 2)
- RPS3 (ribosomal protein S3)
- SMYD3 (SET and MYND domain containing 3)
- PRAG1 (PEAK1 related, kinase-activating pseudokinase 1)
- DNMBP (dynamin binding protein)
- DNAJC5 (DnaJ heat shock protein family (Hsp40) member C5)
- ATG10 (autophagy related 10)
- ITPR2 (inositol 1,4,5-trisphosphate receptor type 2)
- EEF1A1 (eukaryotic translation elongation factor 1 alpha 1)
- CALR (calreticulin)
- FLOT1 (flotillin 1)
- NFIA (nuclear factor I A)
- RPS17 (ribosomal protein S17)
- OGT (O-linked N-acetylglucosamine (GlcNAc) transferase)
- ZNF146 (zinc finger protein 146)
- KDM3A (lysine demethylase 3A)
- CSNK1A1 (casein kinase 1 alpha 1)
- ANKRD36C (ankyrin repeat domain 36C)
- PAF1 (PAF1 component of Paf1/RNA polymerase II complex)
- UCK2 (uridine-cytidine kinase 2)
- ZNF780A (zinc finger protein 780A)
- AGAP1 (ArfGAP with GTPase domain, ankyrin repeat and PH domain 1)
- ZNF638 (zinc finger protein 638)
- DNAJB6 (DnaJ heat shock protein family (Hsp40) member B6)
- KANSL1 (KAT8 regulatory NSL complex subunit 1)
- CTTN (cortactin)
- SLK (STE20 like kinase)
- XPOT (exportin for tRNA)
- SYNCRIP (synaptotagmin binding cytoplasmic RNA interacting protein)
- TMSB4X (thymosin beta 4 X-linked)
- RPS15A (ribosomal protein S15a)
- ZNF780B (zinc finger protein 780B)
- SHB (SH2 domain containing adaptor protein B)
- MYOF (myoferlin)
- RPL26 (ribosomal protein L26)
- WNK1 (WNK lysine deficient protein kinase 1)
- FLNB (filamin B)
- CEP70 (centrosomal protein 70)
- ERC1 (ELKS/RAB6-interacting/CAST family member 1)

Decreased expression (100):
GAPDH, VIM, VCL, RPS16, SERPINE1, PTMA, ZFP36, HSP90B1, PABPC1, CD44, ANXA2, PHLDA1, TMEM123, S100A6, FTL, RAB7A, EGR1, HMGA1, RAP1B, FBL, RPLP0, TM4SF1, TMSB10, EIF4G2, MORF4L2,
ERO1A, PDIA3, HSPA5, LDHA, FTH1, MAP1B, UBC, JMJD1C, LOC102724023, CTSD, PFN1, LOC112694756, VDAC1, GARS1, ZCCHC7, EXT1, HSP90AB1, NUCKS1, YBX1, POTEF, ITGAV, ELL2, WASF2, NF1, P4HB,
SPRED2, CANX, RTN4, UBAP2, H1-0, MYO1E, IARS1, ZNF644, RPL27A, TAX1BP1, ZSWIM6, TPM1, ARL6IP1, CAPZB, ERBIN, MED29, PERP, ASNS, ATP5F1B, GNB1, SCD, MYADM, ARIH1, FNDC3B, NCEH1,
NUP98, RASAL2, LRPPRC, RPS24, CCND1, POLR2A, SQSTM1, RBM3, DDIT3, UBE2R2, PTPN14, PICALM, INTS6, CD109, SPINT2, ZFAND3, DSTN, ACTG1, TAOK1, TUBA1B, TBL1XR1, CALM1, S100A10, RAB1A, BSG

Set: Edoxaban (tosylate monohydrate)_PANC-1
Edoxaban (tosylate monohydrate) perturbation in PANC-1 cell line (Tahoe Therapeutics)
